Austricine
Homo sapiens, Enrichr library LINCS L1000 Chem Pert Consensus Sigs

Set type: genes differentially expressed after treatment with a drug or compound
Resource: https://maayanlab.cloud/sigcom-lincs/#/Download

Up-regulated or higher (244):
ABCC4, ABL1, ACAT2, ACE2, ACKR1, ADA, ADGRE1, ADGRL2, AHNAK2, AK1, ALDH1A2, ANKRD49, ANPEP, AP2S1, ARHGAP32, ARHGAP6, ARMCX2, ARPC1A, ASPM, ATP6V1D, ATP8A1, BAD, BCL11A, BCL2A1, BIRC5,
BLNK, BTG2, BUB1, C7, CA12, CCDC86, CCKBR, CCNA2, CCNG2, CD200, CD36, CDC20, CDC50A, CDH17, CEACAM6, CENPF, CEP55, CHIT1, CIAO3, CITED2, CKB, CKS1B, CKS2, CLCA4, CLP1,
CNOT4, COQ8A, CRNN, CRYBG1, CSF2RB, CWH43, CYP1B1, CYP3A5, DDB1, DEPP1, DEPTOR, DES, DKK1, DLGAP5, DPP4, DUOX2, EFEMP1, EFNB2, EIF5B, ELOVL2, ELP1, ENPP2, EREG, F2R, FABP1,
FABP4, FAM13A, FAM168B, FBXO11, FEN1, FGFBP1, FHL1, FIS1, FSD1, G0S2, GABRE, GATA6, GEM, GLB1L2, GNG11, GNG12, GPR107, GSPT1, GSTA4, HBD, HMG20B, HOXC6, HPGD, HSPB6, IDH3A,
IGFBP5, IGFBP6, IGSF3, IL1R1, INTS3, IRF4, ITGB3, KIF11, KIF20A, KIF4A, KLHL9, KLK2, KRT13, LEF1, LGR4, LMNB2, LSM6, MAD2L1, MAF, MAGEA12, MAGEA6, MAGED1, MAOA, MAPKAPK3, MATN2,
MCOLN1, MDFIC, MGP, MPP1, MPPED2, MRPL16, MRPL49, MYL4, NAT1, NAV3, NCAPD2, NCAPD3, NCAPG, NCK2, NEK2, NES, NOTCH2, NRP1, NT5DC2, NTS, NUDT11, NUMA1, NYNRIN, OLFM4, OPN3,
PAK4, PALLD, PBX1, PCK1, PDCD4, PFKM, PI3, PIN1, PIR, PITX1, PITX2, PKIA, PKM, PLA1A, PLA2G2A, PLAGL1, PLIN3, PLPP1, PMM2, PPP1R14B, PPP2R5E, PRPF4, PSMB3, PSMD10, RAB38,
RAD23B, RBBP7, RDH11, RERE, RHCG, RPS5, RRAGD, RRM2, RTL8C, SEC23A, SEC24C, SELENBP1, SELENOP, SELP, SEMA3C, SERPINB3, SERPINE2, SF3B5, SFRP1, SGMS1, SH3GL3, SI, SKAP2, SLC26A3, SLC37A4,
SLC3A1, SLC4A1, SLC6A8, SLIT2, SMARCA1, SMC1A, SMS, SMTN, SNRPB, SOAT1, SPINK5, SPON2, SRC, SRPX, STEAP1B, SULT1C2, SUPV3L1, SUZ12, SVIL, TACC3, TBL1X, TGM2, TIMM8B, TLE4, TM7SF2,
TMEM109, TMEM164, TMEM38B, TMPRSS11E, TMSB15A, TNC, TP53I3, TTK, TTN, UBL5, UGT2B17, VDR, VEGFC, VIM, VPS28, VWF, WDTC1, XK, ZBTB18

Down-regulated or lower (249):
ABCA2, ABLIM1, ADAM10, AGAP1, AHR, ALB, ALOX5, AMPD3, ANKRD28, APBB2, AQP3, ASCL1, ASNS, ASPN, ASS1, ATF4, AZGP1, BEX1, BGN, BTG1, CADM1, CANX, CAPRIN2, CASP2, CBX4,
CCN2, CD163, CDK6, CDKN1B, CFB, CFH, CHP1, CLDN7, CLEC2B, CLU, COL10A1, COL11A1, COL8A2, COL9A2, COL9A3, COMP, COMT, COPS7A, CP, CPE, CSRP1, CSTA, CTNND2, CTSK, CX3CR1,
CXADR, CXCL9, CYB561, CYBA, DAPK1, DDIT3, DDIT4, DHRS2, DKK3, DNAJB1, DNAJC12, DNM3, DSP, ENO2, EPCAM, EPN2, EPYC, ESRP1, ETS2, EXT1, FAIM2, FAM107A, FASN, FEZ1, FGF1,
FGFR1, FST, FUT9, FZD10, GADD45B, GALNT6, GAS1, GAS7, GCH1, GCLM, GDF15, GFAP, GOLGA8H, GPM6B, GRB7, GREM1, GRIA2, GSDMB, HBEGF, HERPUD1, HMOX1, HSPA6, IER5, IFI27, IFI44L,
IFI6, IFITM1, IFITM2, IFITM3, IFNAR2, IFRD1, IL17RB, INHBA, IRF7, IRS2, ISLR, ITM2C, JMJD6, KLRK1, KRT17, KRT18, KRT19, KRT23, KRT7, LAMP5, LIMCH1, LMO2, LPAR1, LYZ, MAGI2,
MAP7, MAST4, MCL1, MFHAS1, MMP11, MMP3, MMP7, MNAT1, MT1E, MT1F, MT1G, MT1H, MT1HL1, MT1M, MT1X, MT2A, MTCL1, MTRR, MTUS1, MXRA7, NCALD, NEBL, NFAT5, NKX2-2, NRCAM,
NREP, NRN1, NUP210, OSBPL3, P4HTM, PARP12, PCDH9, PCK2, PCSK1, PCSK1N, PDZD2, PEG3, PFKFB3, PFKP, PLEKHB1, PLLP, PLPBP, PLPP2, PMP22, PODXL, PPM1H, PPP1R15A, PRNP, PROM1, PSAT1,
PSMB8, PSMB9, PTPRN2, PXDC1, QDPR, QPRT, RAP1GAP, RBP1, RELN, RFNG, RGCC, RGS16, RIN2, RNASET2, RNF114, RPS6KA5, RRAS2, S100A14, S100A2, S100A8, S100B, S100P, SAMD4A, SARAF, SAT1,
SCARB2, SCG2, SCG5, SCGB2A2, SCNN1A, SCPEP1, SCRG1, SCUBE2, SDC1, SEL1L3, SEMA5A, SERHL2, SERPINA3, SERPINA5, SH3YL1, SIK1, SLC15A2, SLC1A1, SLC1A3, SLC1A4, SLC20A2, SLC2A10, SLC30A1, SLC38A2, SLC39A14,
SPARC, SPOCK2, SSPN, SYBU, TACSTD2, TAGLN, TAPBPL, TCIM, TENT5A, TLR2, TMEM260, TMEM45A, TMPRSS3, TMT1A, TOX, TPD52, TPSAB1, TPSB2, TRIB2, TRIB3, TUBB6, VPS13C, WSB1, ZIC1
